Gene list: CAMK2G knockdown 96h A549
Species: Homo sapiens
Database: Enrichr library L1000 Kinase and GPCR Perturbations
Set type: genes differentially expressed after knockdown, knockout, mutation or overexpression of the named gene
Resource: https://clue.io/

Up-regulated or higher (300):
SNCAIP, PTTG2, WDR41, SEC22B, P3H3, SPAG8, PODXL2, TM4SF5, RBM48, MAK, TAF13, ANO3, STXBP5L, PRO2964, HSD17B3, MSH3, SLITRK2, MUC4, NUBPL, TBX5, HYDIN, HOXD9, PIN1P1, GLRA3, ZC2HC1C,
CDH4, MAP3K20, MEP1B, PLCXD1, CCZ1, MAGEC3, GAD2, HOXC10, CCHCR1, NOTCH3, KHDRBS2, LPL, GLTP, MADCAM1, PSG11, EPCIP, CFAP46, ATG3, SCN9A, GAA, MBD5, C8ORF60, GK3, DDX10, CKB,
KCNA4, IFNA21, TRAP1, GLE1, GK, FLJ42627, KLHL35, FEZF2, AP3M2, SHC3, ASIP, KLHL36, MTNAP1, ZNF780B, CACTIN, POU3F2, MAPK8, AVPR1A, DNAH3, ANAPC13, ASMT, ATP2C2, MYOM1, SLC30A4, ATF6B,
ZBED1, DHDDS, CCDC28B, VPS33B, MUC13, HRH1, ESRRA, LYRM9, XYLB, TRIM31, CCDC57, SULT1E1, OPRK1, CHRNE, STRADA, TREM1, DKFZP434C153, ABHD8, ZBTB7A, CACNB4, GALR2, TIAM1, RABL3, BIN2, MFSD6,
PRO2012, CLUL1, TBCD, NEK1, MLX, ZNF3, TEC, GRAMD1C, DNAI1, UTS2, UPK2, ZNF174, IFT54, ASMTL, TESC, MCAT, RASSF1, GPR25, FAM182B, KCNQ3, ZNF749, RAB2A, TRPA1, DYNC1LI2, DGKG,
URI1, PCDHGA11, LRRN2, PPP4R3B, TMEM8B, DRC4, BRD3OS, ADAMTS6, KCNV1, STAM2, FAM204A, DOCK6, RAP2B, C1orf105, GRB10, RAB4B, GCM1, KLHDC4, OR2S2, DDA1, CNOT2, FAM182A, SOCS1, ANKRD36BP2, RAB36,
DDX51, GRAP, PLS1, KIR2DL4, CFHR5, ZSWIM1, CFAP70, ITM2C, PSG2, MAP6D1, CD1E, SLC19A4P, IFNA7, RIOX2, LOC100506935, FAABTP, SUGP2, C14ORF56, NDUFB7, IFNA10, THPO, ALOXE3, NOL4, CFAP74, GPR22,
NPPA, TAS2R14, IKBKB, OR7C1, ITGAX, KIAA0408, DCAF13, PDCD6, MMP27, RMND5B, HOXC13, KYAT1, TECPR2, RIT1, TAF9B, EMSY, CYP19A1, H2AC18, MGC2889, TTC22, AMELY, EPOR, PIGF, GREM2, EEF1AKMT3,
TREX2, OR2B2, CALU, NR2E1, KLHL27, DPP3, SSX7, PIGL, PSG3, MRPS14, LOC220594, HOXA2, ELK4, BLZF1, GABRB1, MOSPD3, CCDC121, TMEM120B, DKFZP547G183, GRK1, UBE2Q1, LOC728855, SPAM1, FOXN3-AS2, MLXIP,
SMC6, METTL5, LLPH, SLIT1, NYX, NUP160, ACKR4, STRA13, FLJ11710, FGF8, NDUFA5, ZNF493, MOGAT2, NPAT, TSEN2, FAM135A, ZNF141, TXK, CRYBA2, QTGAL, ZNF81, LOC100093698, NPR3, NADK, ANXA11,
CYBC1, VSIG10, SNORA21, CASQ2, KLHL4, RAB9BP1, LOC389906, INPP4A, COQ10B, SMR3B, ST20, LOC220077, XIAP, EFNA2, UNC5C, MGC2752, KLF17P1, TAS2R10, ULBP1, CRYGB, BAALC, ACOT11, CACNA1D, ATP6V0A2, CDC37,
KLHL1, PEX5L, ANGEL2, ZCWPW1, NPR2, SASH3, OR7E19P, DNAH9, RAPGEF1, CSRP3, PNPLA2, CCDC170, CCNK, SLC13A4, DNAH7, NR2F6, CSNK1D, MTMR7, HHLA1, DUX4L8, LRRC37BP1, CERNA1, SCGB1D2, F9, PSG7

Down-regulated or lower (300):
ABCC2, ACADL, ACTR10, ADAMTS9, ADRB2, AGPS, AHNAK2, ANKRD26, ANKS1B, ANTKMT, APBB1, APBB2, APEX1, ARGLU1, ARHGEF11, ATP1B1, ATP5MG, ATRNL1, ATXN7L1, B3GNT4, BRWD1, C1QBP, C6orf120, CACNA1S, CACNG5,
CALCB, CAPRIN1, CASKIN2, CBLB, CCR6, CD24, CD38, CDKL5, CDKN2B, CDO1, CEP162, CEP164, CEP97, CEPT1, CHD1, CHD3, CMKLR1, CNNM1, COA1, COL4A4, COL6A1, COMMD8, CPNE7, CPOX, CREB3,
CRK, CT55, CYTH1, DAG1, DARS2, DBH, DDB2, DDC, DDX3X, DNAAF1, DNAJB4, DNAJC16, DOCK9, DOHH, DOK4, DVL2, EDNRB, EIF1AX, ELP1, EMC1, ENDOU, EPHA1, EPRS1, ESRRB, F2R,
FAM163A, FANCC, FCHSD2, FCN2, FETUB, FGF17, FGF22, FGF23, FOLR2, FOXD2, FOXJ2, FRS3, GAGE1, GAPDH, GCC1, GDF15, GDNF, GFRA2, GLRA1, GPATCH8, GPR137B, GPR143, GPR161, GTF2H4, GUCY2D,
H2BC11, H4C13, HBE1, HIF1AN, HIVEP3, HLA-DOA, HMGN5, HSD17B14, HSPA4, IDI2-AS1, IFNAR2, IL12RB1, IL19, IL33, INPP5B, ITGA10, JMJD1C, KCNA3, KCNC4, KDM4D, KIDINS220, KIF15, KIF3C, KIF5C, KIR2DL5A,
KLF8, KLHDC2, KRI1, LAMC2, LAX1, LHB, LILRB1, LOC100129648, LOC399491, LOC729799, LPAR3, LSM5, LYN, MAP3K6, MBD3, MBL1P, MCOLN3, MED12, MED14, MFAP1, MLH1, MRM1, MTPAP, MUC6, MYCBP2,
MYH15, MYNN, MYO1C, N4BP1, NEDD4L, NKIRAS2, NKRF, NOD2, NOP56, NRIP3, NRP2, NUDC, NUDT21, NUP93, ODF1, OGG1, OLR1, OR10C1, OSBPL10, P2RX3, PACSIN2, PAFAH1B1, PATZ1, PDCD6IP, PDZD7,
PECR, PEG10, PEX13, PFN1, PHB2, PJA1, PKMYT1, PLA2G3, PLIN2, PLSCR1, PLXNA1, PLXNC1, PNMA2, POLB, POLDIP3, POLR2C, PPME1, PSCA, PTDSS1, PTGDR, PXMP2, RAB30, RAB35, RAB3D, RAI1,
RAI2, RBM7, RBMXL2, RBP3, RDH8, RDX, RECQL4, RHBDF2, RNF146, RPL13P5, RPL22, RPL26, RPL30, RPL37, RPL7A, RPLP0, RPLP1, RPS10, RPS13, RPS17, RPS20, RPS24, RPS29, RPS4X, RPUSD2,
RRM2, S100G, S1PR4, SAA3P, SAMD4A, SATB1, SCCPDH, SCLY, SCNN1G, SEMA4F, SETD4, SHISAL1, SLC25A24, SLC25A6, SLC35A1, SLC5A5, SLC6A20, SLCO2B1, SLIT3, SLITRK5, SMARCD1, SMG6, SNPH, SP110, SPAST,
STK38, STRN, SUMO2, SUMO4, SURF2, SVIL, TAB2, TBL1XR1, TBXAS1, TCF3, THOC6, TIMM10, TMEM121, TMEM151B, TMEM74B, TMSB15A, TOP3B, TP53AIP1, TPT1, TRIM14, TRIM21, TRIM3, TSPYL2, TUBBP5, TXNRD1,
TYMS, UBE2B, UBE2D1, UGT8, USP15, VWA7, WNT1, YWHAZ, ZBTB32, ZC3H3, ZC4H2, ZDHHC13, ZNF107, ZNF189, ZNF286A, ZNF329, ZNF410, ZNF443, ZNF446, ZNF587, ZNF606, ZNF778, ZPR1, ZSWIM8, ZWINT
